Silenced gene: GNB4
Species: Homo sapiens
Database: CM4AI KOLF21J CRISPRi Gene Perturbation Atlas, Harmonizome

Up-regulated genes (220):
ANO6, SERPINA11, CPB1, CFAP107, DEFB136, KLHL25, SOWAHA, SPDYE9, ERICH6B, C2orf78, DES, CFHR3, IL22RA1, PRSS8, SRPX2, KRT75, WHRN, HPGDS, FGF21, TBC1D28, FUT6, ZKSCAN2, HAND1, COX7B2, TARM1,
CYP2E1, FST, SPATA46, UBQLN1, SAYSD1, SMU1, DAGLB, OR2A2, NIPSNAP3A, IGFBP1, CYP2C9, ICAM2, SLC7A1, NUTM2A, LOC107986837, NR4A3, OPN1LW, CLEC5A, PCDHGA3, SLC1A3, UTS2, PLA2G12B, GMCL2, CLIP2, PIM1,
SNX17, ARSH, ROMO1, DEFB109B, PSKH1, MED8, LANCL2, HSPB7, RAD51B, CLDN12, UTS2B, DEAF1, LOC124904542, STX11, NUDT4B, KCNE4, ZDHHC11B, ZNF561, GOLGA7B, DEFB107B, PDHX, LRRC24, SIAH3, TCF23, MYLK2,
NR0B1, CLCA1, TBCD, DCAKD, SAPCD2, SAMD4A, SLC25A52, GYPB, BIRC7, DPY19L4, SLC25A47, GPR37L1, NTRK3, PPEF2, ABRA, BRAF, C11orf91, SHCBP1L, PDE4DIP, SLC6A2, SERPINB12, OR10G3, FGL2, ASCL1, GIMAP4,
EP300, TDRD10, MYBPC1, NHLRC4, PPP1R3A, NLRP10, MLF1, THRB, LCT, OR51M1, FAM240A, MSX1, TBX21, TMEM217, NAA11, SLC10A6, KRT80, TAS2R1, MYO16, RGR, NSD1, SULT1B1, BIRC3, GFI1, LY86,
NEUROD1, FHIP1A, KRTAP10-6, CLEC9A, PNLIPRP3, LOC114841035, PSG8, COX14, CCDC195, HLX, RNASE9, THBD, WFDC6, DIRAS2, AWAT1, AQP6, MX2, TMEM276-ZFTRAF1, KHDC3L, TRIM55, BNIP5, DHRS9, PRR23A, FGF6, NPBWR1,
LOC128125816, GATA2, MPEG1, SPO11, TRIM8, DHRS12, PNMA5, GJA3, RBAK, TRPM8, SLC22A11, FZD1, H3C3, RSPH9, RSAD2, GPR50, BCCIP, CPA2, HCRTR2, ANXA10, SPMAP2, PLAAT4, LSM12, C20orf204, IL36G,
OTOP3, AUTS2, PATE2, NUDT10, B3GNT6, TCAF2, WDFY2, CPLX3, ROPN1L, KLHL12, PASD1, IRX5, SLC19A1, TNFRSF13B, HELZ, ANGPT1, H2BW1, NPPA, CXorf58, PRRG2, MAB21L4, SEC24A, BTBD2, NOG, SAG,
THAP3, LCA5L, EGR3, THUMPD2, CFAP184, TREML2, NCKAP1, ARHGAP1, BPIFB1, C9orf57, SLC39A12, COX4I2, TP53TG5, NPIPA6, NKX6-1, MTHFR, TOP1MT, CRYGB, HIC1, NIPAL4
